Set: BD-85-GY20_0.01uM
Species: Homo sapiens
Database: Harmonizome dataset NIBR DRUG-seq U2OS MoA Box Gene Expression Profiles
Description: Dose=0.01uM, 3-Benzyl-7-hydroxy-4-methyl-2H-chromen-2-one, 17beta-Hydroxysteroid Dehydrogenase Type 3 (17beta-HSD3) Inhibitors targeting HSD17B3 (Novartis, 5338538)
Link: https://pubchem.ncbi.nlm.nih.gov/compound/5338538
Set type: drug perturbation
Association: gene-drug perturbation associations by differential expression of gene following drug perturbation
Measurement: gene expression by RNA-seq

Increased expression (8):
GAPDH, RPL28, PQBP1, TRAP1, RRP9, MYL6, S100A2, MAPK10

Decreased expression (2):
- TARDBP (TAR DNA binding protein)
- C8orf76 (chromosome 8 open reading frame 76)
